Set: CA-06-FY97_1uM
Species: Homo sapiens
Database: Harmonizome dataset NIBR DRUG-seq U2OS MoA Box Gene Expression Profiles
Description: Dose=1uM, 1-Methylcyclopropyl 4-(((5-(4-((3-(azetidin-1-yl)propyl)sulfonyl)-2-oxopiperazin-1-yl)pyrazin-2-yl)oxy)methyl)piperidine-1-carboxylate, Glucose-Dependent Insulinotropic Receptor (GDIR, GPR119) Ligands targeting GPR119 (Novartis, 57930109)
Link: https://pubchem.ncbi.nlm.nih.gov/compound/57930109
Set type: drug perturbation
Association: gene-drug perturbation associations by differential expression of gene following drug perturbation
Measurement: gene expression by RNA-seq

Increased expression (12):
PMEPA1 TIMM8B MXD4 S100A6 CLPTM1L CCND2 CD63 S100A10 TUBA1A RHBDD2 CPA4 HRNR

Decreased expression (24):
RRM2 CENPM DHRS2 TUBB BIRC5 STMN1 DTYMK UBE2C PCLAF EWSR1 MCM7 RBM3 APOBEC3B CSE1L HNRNPA1 SNRPA TK1 BUB1B DNAJC9 UQCC3 CKS1B TOP2A CDKN3 MXD3
